Organism: Homo sapiens
Source: Harmonizome dataset Carcinogenome Chemical Perturbation Carcinogenicity Signatures
Set type: small molecule perturbation
Association: gene-small molecule perturbation associations by differential expression of gene following small molecule perturbation
Measurement: gene expression by L1000 assay

Increased expression (114):
ADRB2, MLLT11, KCNK1, PPARG, NOTCH1, STIMATE, EPHB2, LCN2, CIAO3, BLMH, BACE2, CSK, CYCS, GFOD1, ARL4C, SYNE2, MINDY1, FAIM, CDPF1, STAP2, CCNP, LYN, SFTPB, PTGS2, ZNF747,
CTSL, SQOR, SLC22A14, NFATC4, CCNA1, TBC1D31, CEP70, PNKP, EPHA3, TBC1D9B, SFXN1, SRD5A2, MSRA, CCNE2, IKZF1, CRLF3, MALT1, UBE2O, ACOT13, CCNJL, UBQLN2, CHN1, LPAR2, CMPK1, CEACAM4,
PRR15L, CDX1, GSTZ1, NSD1, HSPA1A, SNCG, DENND2D, CNTFR, ISOC1, TEX10, FANCC, NLRP4, SIRT3, VPS28, FANCE, TXLNA, MAST2, PIAS3, GRWD1, HOOK2, TM9SF2, RAP1GDS1, IGFBP3, OR5I1, PIK3C2B,
CYB561, FAM76A, CASC3, GPT, LARP7, CNN2, BCL7B, CDK20, NHERF4, CNGA1, REPS2, PZP, AFG3L2, CTR9, RSPH6A, MAGEA2B, COX6A2, XYLT2, CD40LG, FXYD1, SH3TC2, PCBP4, CDC25B, NOSIP, CENPT,
KDM5A, AARS1, ZNF552, FGF6, SSTR4, DPF3, PVALB, SH3GL3, SSBP3, PYDC1, P2RY2, STUM, C1GALT1C1, GDF9

Decreased expression (127):
CCDC86, PEG10, RNPS1, CCNB2, PKIG, PTPRK, TARBP1, DNAJA3, FAT1, COG7, HACD3, HMGCS1, FABP5, SLC5A6, TSPAN6, INTS3, IER3, TUBB6, CDC20, PCBD1, PPP2R5E, MRPS16, GDF15, HSD17B11, LAP3,
CLPX, TIMM17B, POLR1A, DHRS7, HYOU1, SLC25A13, PMM2, EIF5, UGDH, MRPS2, PSME1, RFC2, CORO1A, DNAJB2, SNCA, TRIB3, ICE1, LSM5, MELK, SLC35F2, ILK, ZNF586, CNDP2, PUS1, VPS54,
KLHL9, CGRRF1, CASP7, METTL22, ACLY, DNM1L, BYSL, BZW2, CHEK1, NME6, DHX57, WDR7, STOML2, PPP1R15A, UBE2C, MAPK13, RALA, ADGRG1, GNB2, APEH, USP6NL, C2CD5, TRIP4, MLH1, GATAD1,
SGCE, MVP, KRT8, POP7, PDLIM1, MARCHF8, PRPF19, NUP42, UCN, FAM193A, ZNF394, ZNF263, MAP3K7CL, AZGP1, AGL, WDR73, GPR143, EIF3B, PAF1, NAGPA, SNRPC, TLCD3A, THOC6, GALNT6, CLUH,
MAP2K5, HSPA2, DGUOK, GDE1, PCK2, EGF, SOWAHC, DPM2, SASH1, PIH1D1, HIKESHI, CYREN, RAB38, EXT1, TINF2, MOB3B, NOX4, CRIM1, GPATCH3, ZNF74, RCC1L, YOD1, ATG101, LY6H, SH3GL2,
GTF2F2, IRF9

Gene list: CRCGN012_HEPG2_24H:C18
4,4'-methylene-bis(2-methyl?aniline) 1.25 um perturbation at 24 h in HEPG2 (Carcinogenome)
